CRCGN008_HEPG2_24H:O01
Homo sapiens, Harmonizome dataset Carcinogenome Chemical Perturbation Carcinogenicity Signatures

geldanamycin 20.0 um perturbation at 24 h in HEPG2 (Carcinogenome)

Set type: small molecule perturbation
Association: gene-small molecule perturbation associations by differential expression of gene following small molecule perturbation
Measurement: gene expression by L1000 assay

Increased expression (1000):
UBQLN2 P4HA2 H2BC21 CDPF1 TIMP2 DUSP14 UBE2L6 HSPB1 FBXO7 ABL1 PRKCD ST3GAL5 HSPA1A MAMLD1 BAG3 CDK7 FAM20B DNM1L NOTCH1 FRS2 CYTH1 ASB7 RPL39L EZH2 LOC124907782
MCOLN1 YPEL5 BNIP3L TMEM109 STYK1 MFSD6 COL4A1 BIRC2 RALB BLCAP FOXJ3 H2BC12 SACM1L TBPL1 FOXO4 TESK1 BACE2 HBP1 LCN2 TLK2 CRTAP VAV3 HDGFL3 TXNL4B HMGCS1
CBR3 ZNF675 GABPA INPP4B HOXA10 MKRN1 HMG20B ATP2C1 ABI1 USP6NL MEAK7 P2RY10 HLA-DMA WASF3 ABHD4 METTL16 UBE2L3 NCOA3 PPM1A TLR3 TAPBP UGDH ABCC5 PURG PAQR5
SHB CNOT8 CGRRF1 NCK1 TWSG1 ZKSCAN8 ZDHHC7 HAPSTR1 USH2A MAGIX FBXO11 TM9SF2 MTCH1 MTRF1L DHRS7 SLC35F5 PKN1 CD59 KAT6A TGFB3 ZNF254 TP53BP2 GFOD1 MAP7 BEST2
IL2 WDR48 TEX12 MYEF2 RASAL2 PKD2L2 CASS4 ZNF394 KLHL26 ZMYM5 ATP1B1 EED MYLK EPN3 FASTKD5 IL17F VGLL4 NUDT9 POU1F1 DRD1 GAN CFAP43 SLC35A1 MBTPS1 SCAI
ATP11B VPS28 BSG KCNA4 CFAP68 KIT CABP5 ACOXL KNL1 LBR TERF2IP USP7 TAF13 PHKA1 INSL5 HOXA2 PARP1 GPR85 JADE2 PMAIP1 MYO5A MED21 NOX3 ADI1 HMGCR
ZNF493 GLUL CEP97 TBC1D22B PPEF2 ZFP69B TRIM49B SLC25A30 GTF2I BCO1 ZNF16 IMPG1 KRT6A ABHD17B STAP2 IMPG2 CYSLTR1 PRDX5 TWF2 KIAA0513 DGKE BCL7B QSER1 EMSY SPACA1
OXCT1 PAPOLB SCRN3 ANKS1B MMAB PTGS2 RAD21L1 DNAJC15 GRIA1 MCF2L2 SPOCK3 ZNF780B AMELX ZNF214 EPHA3 GPATCH8 SYPL1 ZXDB GABRG3 ZBTB33 GLRA3 PLA2R1 FZD1 SPSB3 KCNK1
MAPKAPK2 F2RL2 PSMD9 ZBTB7C CNKSR2 CUL2 ZNF674 ZNF157 BDH1 GRWD1 ZNF585B DGKB TMLHE MSRA FBXL2 NSDHL KRT6B VN1R1 ANXA11 SPO11 FOXD2 PRAF2 MACO1 GPATCH2L EPB41L4A
SIM1 HHLA2 TLL1 TNFSF18 NUCB2 ETV3 EDDM3B GNA13 LUZP1 CNOT4 GPR63 CEP57 TRPC5 FAM135A PTTG2 CREG1 TNRC6B IKZF2 MLNR MYLIP ADH7 CCDC144A ZNF391 SMURF1 OSER1
PAK4 ASIC2 GTPBP10 ISCA1 RFPL1 IFNA8 SLIT2 GM2A TIAM1 SERPINB13 MAGEB3 VHL CCDC121 PAFAH1B1 PDE12 CHERP YME1L1 PPARGC1B CAB39L WDTC1 OR2B2 SOCS5 F11R IST1 ZBTB6
ZNF225 ARL4C CRYBA1 BCL2L11 PDE6C ZNF571 PHC3 CARMIL1 ZNF350 SNX3 MROH9 ZNF80 NCK2 MAP1LC3B PLA2G2F CYP11B1 EXO5 FAM117A TEP1 KHDRBS2 EYA3 TMEM156 SLC5A7 KLF8 CNTN5
PPP4R3B GP6 NPHP1 SUV39H2 TXNIP CNTNAP3B MAPRE2 SAP30L TBR1 IL26 IGF2R GNB5 GNGT1 LGALS9C ZNF492 SPAG7 STAT5B PRDM13 TESPA1 ZSCAN2 ADAMTS8 THAP9 MTMR7 RSF1 ZNF749
IFNA5 TIGD6 SRC MAGEB4 RAB27B FEZF2 RAVER2 GNAT3 GABARAPL2 ATL2 MMP2 CHN1 MTSS1 GABRA5 PIK3CA AP4E1 MS4A2 SYF2 DCTN4 GCM2 CFLAR CACNA2D1 WIPI2 PF4V1 RBMXL2
EXD3 KCNV2 LAPTM4A MBTD1 SRD5A3 SERTAD2 CEBPZ KRTAP9-9 CAPN9 SPICE1 TSPYL4 FXYD3 RALGPS2 MFAP3L LRRTM4 SLC6A9 VPS50 MYO10 OR2W1 DNAJB6 MAX ATXN3L CAMK1D PRDM9 SLC15A2
POLR2J3 UBXN7 FLT4 DNAJC28 B3GALT5 ZNF154 UVRAG KIF24 PDE6H RAG2 CFHR5 IL21R AGBL3 SCGB1A1 TXLNG ATP1B4 SMARCD2 HID1 SGCB CRTAM RPE65 REL LPA NDUFAF5 BTN2A2
CLCA2 PSG2 FBN2 BBX TRAF6 RNASEL TCHH PPARA POLR1F GP5 BTC INVS C5AR2 MAP4 KRT5 ZNF362 RELB ABCG1 CTAGE1 ARPP21 BRF2 SNAP23 NSD3 RTF2 ELOA2
KLHL7 PPP2R5A KPNA5 COQ8A P2RX5 AHDC1 SUN1 FN3K STRN ORC4 GHR TAPT1 ZNF234 TAF9B KLRB1 HSF2 MAGEB1 HRK ERO1B MSH4 MYH15 OR12D2 TLR6 ZNF407 ZNF345
B3GALT1 ZNF480 ANP32D FPR3 CAPN1 TMOD2 BANP ATG5 CDK13 IL12B ZBTB39 PIGC GTPBP8 RNF19A FGF12 PIAS1 ANO2 OR7C1 MAP3K2 GALNT14 H2BC17 MXD4 B3GALT2 ZAP70 FOXE3
ZNF250 PLCH1 COQ8B ZNF132 H2BC6 ZNF550 CLDN8 GID8 TMCO1 KLHL24 PHLPP1 ILRUN SUMO1 TBX4 PI3 EHF ULK1 GCNT4 SPATA17 RAB11FIP1 SPRR1B SCN7A HOXA1 MYO1D PPP2R5D
CYB5R3 MRPL44 TCF25 PRPF18 MUC4 PRRG4 AFDN SOX30 PRKN ZNF711 ZMYM6 PLEKHA2 TAS2R7 ZNF507 ARK2N SCN11A FBXW11 TCEANC2 SYTL2 TBXA2R KITLG LYPD3 STAM PPIAL4H TTC22
STIM1 IFNA2 SLC25A31 AGTR2 PERP EDDM3A ACACA MED25 NDEL1 CDC40 SKP1 CYP7A1 MAPK1 MS4A12 CLCA4 CD46 ADAMTS20 HRH4 PBOV1 CSK KLF3 GLRA1 GOLGA6B GPR88 HERC3
GNRHR ZFY STX17 ADPRM GSC2 SENP7 ATG14 ANO3 VAMP3 HCRTR1 ADRA1B FGD1 MED6 AFAP1 ERV3-1-ZNF117 CIRSR LMTK2 SCARB1 ZNF549 PGR TIMM22 MCHR1 CD160 P2RY1 PALS1
LGMN TRPM6 UBE2B CDY1 SMIM8 PRICKLE3 SREBF2 PRTN3 SMARCA2 B3GNT2 ZNF780A IL3 WIPF2 NPL NUMA1 NMBR SETD2 CRISP1 KLRC4 UTY ADGB GNRH1 LOC100996750 DAZAP2 SPRING1
HOXA11 RNF125 ZNF81 CCDC28A GABRP CASC3 ADCY10 IFIH1 PPP1R3A OR2J3 VPS53 GFI1B RCAN3 FOXB1 SPRYD7 CLIP4 KLHL36 BUD23 KIAA0408 AFF3 TRPC6 CDK17 MTMR12 ELK4 DAND5
IRF6 ZKSCAN4 CCDC186 ADCYAP1R1 EFCAB14 SLITRK2 ATG16L1 GLP2R RTP4 SYNPO2L TRAM2 CYP4F11 TRMT2B NIPAL3 IKBKB NLK MPZL1 LRPAP1 IKZF1 DSTYK KCTD7 KCNK2 CHRNB4 CD37 MAP3K13
KCTD20 CRELD2 IL4 PTK2 CDH9 TLE5 MTM1 AP1G1 CYSLTR2 SEMA3D AKAP5 MSTN GCC1 KCNV1 GSTP1 FABP2 AP3M2 SMAD4 ATP8B3 STMN3 BMP3 PRELID3A ZNF136 NDUFA5 ZNF235
CEACAM7 GDPD5 ITGB6 TMEM123 TAS2R9 STON1-GTF2A1L ZFP64 CDK19 CARTPT KDM7A TBC1D17 SIGLEC6 WDR33 NRXN3 RNF32 LITAF CAMSAP1 MARK4 SLC9D1 CTNND1 KCMF1 CBLL1 DHX8 KALRN DDHD2
ZNF460 TRPC3 SPRR1A PKIG DNAI4 DRD3 MTMR1 OR2F2 CLCN4 PCDHGA11 OCRL ZNF155 COX4I1 HPGDS ARRB1 SNX7 CLPX SPCS2 HSBP1 PNRC1 CYP21A2 GEMIN7 GABRA3 AKAP9 RBM48
RHD KCNJ3 DENND2B NSUN7 MUC1 ALDOC PIK3CG CYP2A13 PIAS2 TLE4 ERG28 P2RX2 CACNA1C FAABTP CETN2 UQCRC2 HES2 ECD MON1B SNIP1 HTR1E CCDC85B TRDN SLFN12 MGAT4C
CDH12 SERPINB7 HDAC2 TFG PLPP6 CD22 TEF RCE1 CDC14A APOBEC3C TRPC4 ARF1 PRKCE SBDS MYH4 ZNF682 CD84 CRKL ZFYVE9 FUT1 FAM13C BRIP1 TBX5 OR2B6 NRBP1
ZNF107 IFNA16 FOXD3 PTPN2 TMEM127 LMO7 ECHDC2 ADRA1A SH3PXD2A AHSA1 MORC1 NPVF POM121 TP63 HTRA1 RFX3 USP53 MCF2 SIX2 POU6F2 PRIM2 MAGEA8 TRH SNN CD177
TLR1 RMND5A PKP1 SEC22A IFT54 ADAM28 DEF8 ROS1 JPH2 OR3A2 TMOD3 GTF2IRD2B DERL1 ATP6V1D CD72 H2AJ HMHB1 ZNF440 AREL1 DAZL HNF4G FRMPD4 ATXN7 CABP2 PPP1R13B
TACR1 GNAI1 GASK1B TAS2R8 PHACTR2 PDHX SEC14L4 PLEKHM2 MMP25 ADAM7 MS4A1 TTC3 COTL1 GRM7 ELAPOR1 BIRC3 KRT24 TLX3 OBP2B KCNH1 GRIN2A KTN1 HECA ZBTB3 ZNF227
OPTN SESN1 LDAF1 AIPL1 HPSE2 TRIM58 CNPY3-GNMT TRMT9B BNC1 ERP44 BMP2K IP6K1 ZNF37A MALT1 CDH20 GRIK4 ZNF660-ZNF197 GEMIN8 VPS26C RAB40A ST3GAL4 VPS11 GPD2 CYLD PGM5
NMT2 ZNF471 EFNA2 GRM5 EXOC6B ZNF286A KDELR2 MED24 RAD51B EPHA7 TRIB2 ITPKB ROPN1B TJP1 LOC100996709 UCP1 LYN NDRG1 BAG4 PPME1 SPIN2B GRM8 KRT12 TPD52L2 RNMT
LRP12 CRBN COBLL1 PDE1C RGS20 KLHDC10 ITGA2B DIAPH3 LAMB4 OR7A10 RNASE7 MAP3K7CL PI15 MCOLN3 VIPAS39 LCOR NIPAL2 OTULINL SEC14L1 SLC8A1 TCF7L1 MAGEC3 ELOVL4 CYP7B1 CYTH3
PNKD KAT5 NR3C1 PPP4R4 IDS KCNB2 RAB30 PYY CLXN SIX3 GCNT1 WASL ANO1 HSP90AB1 OSGIN1 TFAP2A RINT1 SPATA1 ADAMTSL4 IKZF3 KCNJ13 BTN3A1 DYNC2H1 MSH6 ZCCHC10
MAP3K14 PACSIN2 FGD2 RLN1 KRT9 DSC3 RYBP PCDHB12 ATP6V0C RPS6KA1 SEPTIN11 MYZAP SAMD9 TCEA2 ST7L SP100 IFNA1 FETUB ZFP2 RALGDS FOXC2 SLC25A36 PSME4 FBXL7 OPRM1
FAM168A RAB6A AUTS2 IFT74 FRK DAB2 NUCB1 ENPP2 FBXO22 ZNF184 LEF1 JUP LARGE1 ONECUT1 KCNH6 LDHAL6B UTS2 HTR2C TRAF5 FOXJ2 PSORS1C2 CUTA XCR1 SCYL2 GDI2

Decreased expression (864):
TIMM9, DUSP6, GALE, NIT1, MELK, CDK4, PPP2R3C, CDC20, MRPS16, MRPL12, IARS2, C2CD5, STUB1, CETN3, PLS1, TUBB6, IER3, HEATR1, ZDHHC6, ANKRD10, ASCC3, POLR2I, CNDP2, CHMP4B, PSMG1,
ELAC2, SLC5A6, RUVBL1, HMGA2, LSM6, AGL, TLCD3A, NLRP2B, INTS3, ETFB, ADO, SCAND1, ABCB6, TRIB1, DSG2, UBE3C, MYBL2, PMM2, MYC, PSRC1, STAMBP, PCK2, AMDHD2, PYCR1, TCERG1,
CTSL, SKIC2, TXLNA, DPH2, AURKB, SRMS, FPGS, ENOPH1, ITGAE, ORMDL2, CDC45, TSPAN4, STX4, MSH5, PAGR1, DECR1, PAFAH1B3, CCNA2, TOR1A, ZW10, CDK1, CCNB1, ARFIP2, ZNF593, IDE,
SUV39H1, FAM216A, PIK3R4, ILK, PLEKHJ1, COG4, TCTN1, ABCE1, NUP85, CCDC86, MRPL58, RSU1, CCNH, AK6, MTG1, NFIL3, IPO4, PREB, GDF15, TIMM10, IFRD2, NOC3L, GFUS, PDCD11, ZMIZ1,
WDR12, CD320, NFKBIA, NIPSNAP1, NDUFAF3, PSMD10, SLC25A13, UBE2A, BCS1L, PUS1, PPIP5K2, ITFG1, BCKDK, GEMIN2, KHDC4, RPA3, ATIC, PFAS, METTL1, RRP12, RXYLT1, CUTC, MRPL17, OXLD1, MRPL3,
GNPDA1, TSEN2, UROS, POLE2, PLAAT3, MRPS7, DHX29, MUS81, LIF, WDR77, ICAM3, MAK16, MRPL23, BCCIP, ARID5B, PECR, SRRD, WDR3, MRTO4, UGGT2, KRT8, AKAP11, GPATCH2, KEAP1, CCP110,
SLC25A46, TCFL5, AGAP4, TCTN3, EMC9, CEP55, GATB, EBNA1BP2, AIMP2, GMPPB, BLTP2, ACY1, ICAM1, PPRC1, PPARG, ADSS2, TRMT13, ASF1B, VMP1, GEMIN6, ACOD1, ENDOG, NOP16, WASHC3, TSNAX,
HADH, RPIA, DDB2, COA3, COQ4, SRP54, DHFR, PPP1R14B, LCMT2, RPP38, FUT8, UQCRQ, RBKS, SNF8, CERS1, GGPS1, QTRT1, FANCI, FKBP3, POP5, SOAT2, RMI1, FOSL1, RBM15B, DNA2,
SLC25A10, COA4, NGRN, APEH, SLC25A32, CSTF3, ARHGAP5, SCCPDH, SLC30A9, TNFRSF12A, LAGE3, FAIM, NEK4, PMS1, PRR3, TOP2A, TM9SF3, RMDN1, ZDHHC24, SEC23A, CEBPA, DFFA, ISG15, MCTS1, ZNF692,
TRIP13, GNL3, NUP42, SLC50A1, THTPA, EEF2KMT, DDX56, CCDC90B, SERPINE1, EAPP, URM1, POLR1G, TIMM8B, PPP3CB, SRSF6, AKR7A2, TWNK, RWDD2B, CCNL2, STK25, SLC35B1, WDR43, NCAPG2, IBTK, CD58,
ATXN2, ARHGAP1, C5, TMEM208, EXOSC5, MTCH2, HOOK2, EEF1E1, POLA2, TUBG1, SNRNP40, BAZ1A, LBHD1, TOPBP1, PAM16, ACADM, MBIP, SLC20A1, CBX5, ENTR1, AGMAT, BST2, CBR1, MAPK9, SPG11,
CAPZA1, MRPL57, PFDN2, XPO1, COMMD8, AK8, SUCLG2, FASTKD3, SPDL1, LAMTOR2, POLE, ZWINT, NOC2L, HSD17B8, APPBP2, GADD45GIP1, HERPUD1, TRIM27, LOC128966622, GLRX, ZPR1, AP1AR, POLR2L, DDX10, DUSP3,
UBXN8, UTP6, PDF, DHRS4, RIOX2, NOLC1, TTI1, NDUFC1, PIGF, TIPIN, ALG6, SLC38A10, ABCC2, DCPH1, JADE1, HIRIP3, FBXL6, CENPX, CISD1, FILIP1L, SMG8, PES1, PLGRKT, TMX1, ANXA5,
RPL26L1, HNRNPA2B1, TRMT2A, BOLA2B, MMP24-AS1-EDEM2, ACOT8, POLA1, DPP4, HAT1, ATP5MC1, GTPBP6, GPD1, CDK2, SCFD1, CDC7, DDX50, CDR2L, GCHFR, PLS3, S100A13, MTARC1, SUPT20H, CEP170, CDKN3, PARG,
BIRC5, AKAP8, SPATA20, TFDP1, NUTF2, POLDIP2, RNASEH2A, HIF1AN, STT3A, GAA, TRAPPC12, ERI2, ZBTB35, GATM, DTYMK, HNRNPAB, EXO1, TARS1, DHRS2, APOB, OXA1L, TEDC2, KIF14, RRP9, ASPM,
MCAT, HNRNPL, RBM15, AKR7A3, HKDC1, ACOX1, EIF5AL1, PNPO, IFI6, PPCS, XPNPEP1, FAAP100, MYG1, MDN1, RNF128, VCAN, PITPNB, INTS6, FOSB, MCM10, ICAM2, CTPS1, UTP11, PCYT2, NAT9,
GSTZ1, CLTCL1, BTAF1, RNF40, PSMA5, ASAH1, RPP25, DERA, NUP107, NUDT6, CUEDC2, LOC124908558, NEDD4, GMPPA, PSMA6, DUS1L, DCXR, SLC25A11, PPY, SLC16A6, EXOSC8, TRIM9, EGR1, MAGED4B, LOC102724560,
DSN1, PRKDC, NACC2, KANSL1, PIPOX, BLM, GTF2E1, DNMT1, IGFLR1, ACP6, ALG5, GLRX2, CRYZ, SHMT1, NINJ2, FGFR4, ACAA1, WDR73, CDC25B, TAF9, RRS1, CENPE, TNKS2, VSTM4, FIBP,
GYS1, SPAG5, HPD, CIDEC, ARHGAP29, TDP1, RPRD1A, PA2G4, CBR4, MACF1, PRMT3, RPS6KC1, PPA2, LSM5, PFKP, HYI, SQSTM1, EMC6, PEPD, DCK, ISOC1, SURF2, NUBPL, TRNAU1AP, RAP1GAP,
PIGP, ITGA7, MTO1, MAT2A, CENPS-CORT, TERF2, MRPS31, DARS2, DDX19A, GPS1, DARS1, SLF2, GCDH, DVL1, NUP88, AK2, SNRPE, DENND5A, FARSA, ANO10, SLC39A4, CEMIP2, APEX2, RBFA, PGAM4,
OIP5, UBIAD1, HJURP, BRCA1, PCM1, ZNF606, NLRP4, ANAPC10, BUB1B, TATDN2, PEX10, EIF6, PTGER2, CLCN2, ZNF274, URB2, ZNF239, TIMM17B, CDKN1B, CYB561D2, TELO2, MTERF3, MEA1, VARS1, TRIB3,
NEK1, CRK, PCYOX1L, GOLGA8N, IMPDH2, SUCLA2, NOP2, NDUFS7, PSME2, AARS1, FOS, SURF1, ANKRA2, MAD2L1, PSMD6, NSA2, SLIRP, POLR3K, EIF2S1, TMEM35B, UFL1, APOA4, POLD4, RAB21, APOH,
TUFM, CKLF-CMTM1, PAQR6, XPOT, DPY19L1, GTF2H1, ZMAT5, BYSL, MAPK13, MRPS17, SLC37A4, NABP2, GLDC, LACTB2, ZNF76, CNPY2, WSB2, RBM47, SET, MRPS33, MSRB1, SPOP, TM4SF4, GPN3, PPP2R3B,
CAPN10, ZNF83, GPN2, CAPN15, EMC2, EPRS1, TTC4, RNF167, CENPM, SLC35A5, FASTKD1, IMP4, MTOR, NDUFB1, CIAPIN1, MGA, B3GAT3, MRPS35, SLC25A15, NHP2, SULT1A2, SLC7A9, CYBC1, MXRA8, SDHB,
SPTSSA, CLEC11A, LIPG, CPNE3, GLB1L, MTREX, CDK9, CASP8AP2, TSR1, GNPAT, TASOR, SLC38A2, GABARAP, GABPB1, GYG2, UCHL3, ZNF189, PARP4, COX15, SEC61G, CTDSP1, CARHSP1, ETV5, ZBED5, NCLN,
REEP5, SYNCRIP, BAX, LOC128966570, GTPBP2, ECH1, ARMCX6, TCEAL4, COPG1, PGLS, IRF3, SPCS1, SUPV3L1, EIF2B1, CLCC1, METTL25B, MTX2, SDR39U1, SEH1L, PRODH2, DPM2, R3HCC1, REXO5, C1QBP, TMEM43,
ITCH, TMCC1, ZXDC, LYSET, ATP5PD, ACTMAP, MRPL37, ZNF688, NVL, HAX1, AZGP1, FNBP4, ZNF518A, RAD17, LRFN4, MPV17, CAPRIN2, ZZZ3, SRR, IFT88, EIF4EBP3, CIDEB, STMN4, ATF4, MAPK12,
NAP1L4, RBBP4, CPSF4, F3, RNF34, NDUFA7, MOGAT1, ASPSCR1, MYCBP, UBR7, MGP, P4HB, A1CF, TBC1D10B, MMD, YRDC, ERGIC2, ZNF706, NLE1, PXMP2, DACT1, TOM1L1, CLIP3, PMVK, TIMM13,
TP53RK, MTR, SRSF2, CCND1, SLC25A22, UBE2S, RAB20, FGL1, ABCC6, TNFRSF21, IRF7, RGS2, ASCC2, BLOC1S1, MPDU1, PALB2, COQ9, NT5E, DCLRE1A, AMZ2, MTX1, CAMTA2, LGALS1, PUS7L, ETV4,
GTF3A, LONRF3, JMJD4, MLH1, OXCT2, PAQR4, PLIN3, DYNLT3, ARTN, NFU1, UFM1, LONP2, COMMD4, NME1, EIF4G3, KLHL21, LRRC20, TPGS1, OGFOD1, MTHFD1, GPX4, FBP1, CLTB, YARS1, HOMER1,
ANTKMT, FAM114A2, GAMT, SACS, WRAP53, FHOD1, PTPN9, KIF1A, MTTP, DCBLD2, TP53BP1, SF3B3, FTSJ1, ARCN1, PFN1, SMPD2, PRKAG1, KNTC1, ZNF146, TERT, EBAG9, PNN, TROAP, MYL9, HMMR,
ELOVL1, OSGEP, UCHL5, CCNE1, ATAD3A, NID2, NACAD, PSME1, BBS1, MAN2C1, MYDGF, RIOK2, CILP, ZNF200, ABHD11, LOC124907837, PYCR3, DDX46, SSBP1, GREB1L, HGH1, SPOUT1, MKS1, MICU2, NOP14,
FANCG, PTCH2, GALK1, RHOB, ESF1, LILRB1, ANAPC1, PELO, TIMM23, MCAM, MMP15, CEBPD, HEXB, TEX30, GK, BPNT2, CARD8, NOP56, PLA2G12A, GINS1, TMEM126B, MRPL30, TBL3, DNAJC13, RPS24,
PTGES2, MRPL19, PUS7, TSPAN14, SMAD1, CNOT7, RRP15, MIS18A, CDCA3, MSLN, PSMA1, DENR, IFI44L, G0S2, MRPL33, DAZAP1, GGTLC1, DGKD, NANOS3, B3GAT1, TMEM185B, SNAPC1, CHL1, EXOSC9, GOLGA3,
CNRIP1, CDCA8, ZNF268, NAV2, USB1, POLR3E, ARMCX3, PAK1IP1, STRN3, ACO1, TFB1M, DNAAF5, FRYL, CADM1
